Organism: Homo sapiens
Source: Enrichr library LINCS L1000 Chem Pert
Set type: genes differentially expressed after treatment with a drug or compound
Resource: https://clue.io/

Up-regulated or higher (133):
AAK1 AAMDC ACSBG1 ACTB ADAP1 ADAP2 ADH5 ADSL AK2 ALDH1A3 ALG8 AP1M2 AP1S1 AP2S1 APEH APMAP ARHGEF3 ARID5A ARPC2 ASAP2 ASAP3 ASMT ASRGL1 ASXL2 ATF4
ATP2B1 ATP6V1D ATXN2L AURKA BAX BBS4 BCL2L10 BLK BLVRB BORCS6 C10orf95 C1QA C1QB C5 CA14 CACNG4 CACNG5 CAPN6 CAPZA2 CARMIL1 CASP10 CAV2 CCL25 CCR9 CCT2
CCT8 CDC14B CDC40 CDH3 CDHR1 CEBPD CENPS CEP131 CEP72 CEP76 CFH CHRDL1 CLN8 CPNE6 CRTC3 CRY2 CTRB2 CYLD DDIT4 DDX23 DICER1 DKK3 DNAAF2 DNAI2 DNASE1L1
DNTTIP2 DPM2 EDA EHMT1 EIF2B3 EIF4B ENPP1 EPHA3 EPS8L1 ESS2 ETHE1 EXOC5 EZH2 F7 FAM149B1 FERRY3 FGF5 GAR1 HEBP1 HEMK1 HIC2 HLA-DRA HLF HLTF HOMER2
HSD17B11 INTS3 ISG20L2 ITGA7 JPT2 LILRB3 MIR9-1HG NALF1 ODAD2 PARP2 PIGB POP4 PTK2B RAC2 RBMX REG1CP SH3BP5 SLC5A6 SMC1A SNTB2 ST8SIA3 STUM STX1A TCERG1 TMEM230
TSPAN3 UBE2C UBQLN2 UTP25 XK ZNF148 ZNF821 ZWINT

Down-regulated or lower (79):
DAXX LDAH MPP3 MAP7D3 ISL1 HADHA PKLR ECEL1 AKR1C3 IGF1R ITCH BRD4 TIMM17B GPLD1 EHD2 CDK10 NPEPL1 ATXN7L1 IL12A APAF1 ARL1 DCAF7 MELK B3GNT3 PGM5
ANK2 DUSP7 DCHS1 APC2 LSR RPA1 SOX11 NUP188 ITGA1 COPB2 NENF CILP ADAMTS7 GRM1 EED NTRK2 DHRS7 DFFB REEP4 GDF10 JMJD7 CALCB ITSN1 CALU CDC16
LTBP4 CPOX DCSTAMP GABBR1 BTD GPX7 ADAMTS8 KRT4 ASCL1 ALOX5 ITGA10 TDRD3 LMX1B MARS1 DNAJB1 SGF29 GNAT1 PSME2 ETF1 AMH MTCL1 KLHL22 GNG5 RREB1 TRAM2
GPATCH3 TBC1D1 APOOL ABCC5

Gene set: CPC006 SW620 6H-rosiglitazone hydrochloride-80.0
